Organism: Homo sapiens
Source: Enrichr library Disease Perturbations from GEO
Set type: genes differentially expressed in disease samples or models against controls
Resource: http://www.ncbi.nlm.nih.gov/geo/

Up-regulated or higher (331):
A2M-AS1, ABAT, ACR, ACRBP, ACTL6A, ADAM1A, ADGRB1, AGPAT4-IT1, AHR, AKAP19, AKAP4, ALDH8A1, AMY2B, ANKRD1, ANKRD46, ANKRD55, AP5Z1, APCDD1, APOBEC3B, AQP10, ARHGEF5, ATG4C, ATL1, ATP6V1B2, BAGE4,
BBS10, BEND2, BET1, BEX3, BTN1A1, C14orf119, C2orf42, C8B, CABP5, CAMP, CANT1, CARD6, CAVIN2, CCDC142, CCNA1, CCND3, CCNE2, CCR1, CD93, CETN2, CFH, CFHR1, CHAC2, CHAMP1, CHKB-CPT1B,
CHRM3-AS2, CIRSR, CISH, CLCN3, CLEC1B, COQ6, CPSF2, CREB5, CRLF1, CRNKL1, CRYGS, CTPS1, CTTN, CYP11A1, CYTOR, DCAF12, DDIAS, DDX11L2, DEFA6, DET1, DHRS9, DNAAF10, DSG1, DTHD1, DUSP6,
DYNLL1, EHHADH, EIF2S1, ENKUR, ENPP5, EPM2AIP1, ERI1, EVA1C, FADD, FAM171A1, FAM177A1, FAM217B, FAR2P2, FASLG, FBLN5, FCGR1CP, FHL2, FIGNL1, FLJ00290, FLJ12120, FOSL1, FPR2, FRMD3, FUT1, GEMIN5,
GGPS1, GHR, GIMAP1, GIMAP4, GIMAP5, GIMAP6, GIMAP7, GIMAP8, GLCE, GNG5, GOLGA7B, GOLPH3L, GPX7, H2AC6, H2BC11, H4C8, HAS1, HBA1, HBB, HCG27, HEMGN, HEXIM2, HINT3, HMGCR, HSDL1,
HSPA1A, HYLS1, ICAM1, IGIP, IL1B, IL2RG, IRF1, ITGA10, ITIH4, JAKMIP1, KBTBD6, KBTBD7, KCTD21, KEAP1, KHDC4, KIAA0040, KLRD1, KMT5B, KRCC1, KRT72, LALBA, LAMP5, LCN2, LILRA4, LINC00324,
LINC00339, LINC00400, LINC00852, LINC00968, LINC02915, LINS1, LOC100128751, LOC100130938, LOC100131993, LOC100133315, LOC100287896, LOC100505656, LOC100506870, LOC100507025, LOC100507100, LOC100507239, LOC100507307, LOC100507486, LOC100507525, LOC100507773, LOC100510495, LOC100996286, LOC153682, LOC283357, LOC283588,
LOC646470, LOXL1-AS1, LPAR5, LRIF1, LRRC69, LRRN3, LTF, LY6G6F, MAP3K7CL, MARS2, MFSD2B, MFSD8, MIR101-1, MIR646HG, MIX23, MKKS, MLH3, MLYCD, MRFAP1L1, MRPL33, MSS51, MT-ND6, MYL4, MYL9, MYO6,
NCEH1, NEU1, NFKB1, NID1, NIF3L1, NLRC4, NLRP2, NME3, NPAS1, OR52K3P, P2RY12, P2RY13, PAQR8, PAX8-AS1, PCED1B, PEAR1, PFAS, PGRMC1, PHOX2B, PIGM, PIP4P2, PLA2G12A, PLAAT4, PLAGL2, PLD6,
PLEKHA8P1, PLPP6, POLR2H, POP5, PPIL1, PPP1R10, PRAG1, PRAME, PRKXP1, PRUNE1, PSAT1, PTAFR, PTRH2, RAB39B, RAX, RBPMS2, RCAN2, RDH16, RGS18, RIT2, RMI1, RNF144B, RPA4, RTP4, RUNDC3B,
S100A3, SACS, SH3BGRL2, SH3YL1, SIAH2, SIGLEC9, SLA2, SLAMF6, SLC22A16, SLC24A3, SLC33A1, SLC35A5, SLC35B3, SLC35B4, SLC35D3, SLC4A3, SMIM5, SNAPC1, SNAPC2, SNHG20, SNHG22, SOCS2, SPARC, STEAP4, TAF13,
TCFL5, TCN2, TEFM, TESPA1, TIGIT, TIPE2, TKTL1, TLR4, TLR5, TLR7, TLR8, TMA16, TMED7-TICAM2, TMEM140, TMEM14A, TMEM184C, TMEM185AP1, TMEM200A, TMEM216, TMEM250, TMEM40, TMEM45A, TP53RK, TRAPPC6B, TRBV27,
TRIM35, TSHZ3, TSPAN8, TSPOAP1-AS1, TTC16, TTC9C, TUBD1, UBASH3A, UBD, UBTD2, UTP14C, VENTX, VSTM1, WBP2, WDR3, ZC3HAV1L, ZC3HC1, ZFP3, ZKSCAN4, ZNF232, ZNF260, ZNF286B, ZNF30, ZNF322, ZNF322P1,
ZNF407-AS1, ZNF420, ZNF542P, ZNF559, ZNF717, ZNF818P

Down-regulated or lower (269):
ADH1A, ADM, ALMS1-IT1, APOBEC3A, APOL1, ARHGAP24, ARHGAP42, ARMCX1, ARRDC3, ASH1L-AS1, ATP1B1, ATP2B1-AS1, AURKA, AVPI1, BABAM2-AS1, BACH2, BANK1, BASP1, BATF3, BCAS2, BTG2, C14ORF181, C5AR1, C9orf72, CAHM,
CCDC59, CCK, CCNL1, CCZ1B, CD300LB, CD55, CDC42, CDC42-IT1, CDCA7L, CDKN1C, CFL2, CHD2, CKB, CLCF1, CNTN6, CNTNAP2, CPED1, CPNE1, CRYBB2, CSF2RB, CSRNP1, CTSL, CXCL16, CXCL8, CYCS,
DAO, DBF4, DCLRE1A, DOCK4, DTX4, DUSP1, DYNLL2, EBF1, EHD4, ELF2, EML4, EMP1, ENO1-AS1, EPS8, EPSTI1, ERMN, EZR, FAM3C, FAM53C, FCRL1, FCRL2, FLJ21369, FLJ46875, FOSB, FOSL2,
G0S2, G6PC1, GADD45G, GAS2L1, GCHFR, GLUL, GOLGA6A, GPR160, GPX3, GZF1, H1-3, H2AC16, H2AC17, H2AC19, H2AC7, H2BC8, H4C11, HBEGF, HEBP2, HERC3, HES4, HIF1A, HLA-DPA1, HLA-DQA1, HLA-DRB4,
HLA-DRB5, HLCS, HOXC11, IER2, IER5, IFI44L, IFNG, IFRD1, IGHG3, IGHG4, IGHV4-31, IGKV4-1, INTS6-AS1, ISLR, JMY, JOSD1, JUN, JUNB, JUND, JUP, KBTBD8, KCNA4, KCNH8, KCNS3, KIR3DS1,
KLF4, KLHL15, KLRB1, LARGE2, LINC00926, LOC100129406, LOC100133583, LOC100133862, LOC100134445, LOC100287039, LOC100288009, LOC100288617, LOC100505564, LOC100506312, LOC100506935, LOC100509683, LOC101928865, LOC145474, LOC152225, LOC200772, LOC286087, LOC399900, LOC642846, LOC644656, LOC646626,
LOC648556, LRRC70, LYZ, MACROD2, METRNL, MICB, MIR22HG, MMP7, MORF4L2, MS4A1, MTFP1, MXI1, MYF6, MYL2, NAMPT, NDEL1, NFIL3, NIBAN3, NR4A1, NR4A2, NRIP1, NRIP3, NUAK2, NUDT11, NXT1,
OPRPN, OSM, OTUD1, P2RY10, PALM2AKAP2, PCDH9, PCP4, PDE4B, PER1, PFKFB3, PHACTR1, PHF13, PLAUR, PLEKHG1, PLK2, PMAIP1, POU4F3, PRC1, PRCC, PRXL2C, PTP4A1, PTPRK, RAB20, RAB30, RALGPS2,
REEP2, RFPL2, RGCC, RGPD2, RGPD6, RGS2, RHOB, RHOU, RNF2, RPL22L1, RPPH1, RPS10, RUBCNL, S1PR3, SAMSN1, SBDS, SCG5, SCML1, SCN3A, SDE2, SIRAL2, SIRT2, SLC1A6, SLC25A33, SLC25A36,
SLC27A2, SLC2A14, SLC2A3, SLC3A2, SLC7A5P2, SNHG15, SNHG5, SNHG8, SNORA21, SNORA28, SOX4, SRSF3, STAP1, STRBP, SWAP70, SYAP1, SYNE3, SYNGR1, TAMALIN, TBC1D12, TFF3, THBS1, TOB1, TP53INP2, TPM3,
TPPP3, TRA2B, TREM1, UTS2, VEGFA, VMP1, VNN3P, VPREB3, XK, XPC, YJU2, ZBTB10, ZBTB21, ZNF165, ZNF300, ZNF331, ZNF703, ZNF836, ZNF844

Set: hepatocellular carcinoma DOID-684 human GSE49515 sample 554
Study: GSE49515
